# GPR174 knockdown 96h PC3

Organism: Homo sapiens
Source: Enrichr library L1000 Kinase and GPCR Perturbations
Set type: genes differentially expressed after knockdown, knockout, mutation or overexpression of the named gene
Resource: https://clue.io/

Up-regulated or higher (300):
DENND2D, BCL2A1, POLR1G, ACSBG1, PREP, ECM1, PPARA, BCORL1, PIAS1, SIGLEC9, SNX13, HCG4B, EMP3, ROGDI, LOC100287387, MED18, SERTAD3, TRAV8-3, ATG5, UBE2K, SPP1, VHL, FGFR2, MARK3, PRDM10,
GPR3, DRICH1, USP10, H2AC4, PCDHA6, HTN1, KIR2DL1, DNAI1, ABL1, SOCS2, ANP32A-IT1, XCR1, PLSCR2, RFPL3, ZNF355P, SLC9A3, KSR1, ANKRD7, ALKBH1, RAB9BP1, PSD3, TEP1, CTAGE11P, DCLK2, PRR15L,
RPL23AP53, SWAP70, EPB41L5, MAP1LC3B, H3C8, NR5A1, RAB35, FLJ11292, SMARCA2, BLCAP, EPHA3, TEDC2, FBXW10B, DELEC1, VPS13A, TRIM13, RNF17, LANCL1, CDC14A, HYAL3, LAIR2, RECK, PDHA1, GPR27, ITIH2,
PNP, DNAJB2, IL37, FETUB, VTN, EVI5, CYP2D6, RASA2, MSANTD2, NAG18, STK17A, MAST1, LINC00652, ALCAM, ACTA2, GDPD2, KCNJ4, RAD52, BET1L, BPNT1, DOP1B, CD58, CCAR2, KLHL18, H4C4,
ASCL2, ABL2, ZNF771, RALGPS2, UPF2, DOT1L, PDE12, TAS2R3, NUP42, CALY, OR7E24, ADI1, DOK3, STAB2, MYO1D, PIGC, FCGR1A, SCAMP5, TMEM151B, H1-10, CABP2, MBTD1, SPAG11A, APOC2, MIR622,
NOP14, IKBKB, SPATA1, CDCA4, TIGD6, OR7C1, PCDHGB6, TAF15, NCS1, MYO7B, BCOR, CHD5, B3GALT2, FGF8, FLJ20712, GON4L, GNAT3, OR2C1, PYHIN1, VEGFD, PRG3, TRIM2, ZNF79, CBLB, IMP4,
MUL1, TOX4, WDR25, KDM6B, PRKCQ, DLGAP2, RASL10A, CDK17, ATP6AP2, CHRNB4, SCN11A, DRD3, DAGLA, HNRNPC, TFDP1, KDSR, ANKRD10, EXO5, PCSK5, LARP7, ALAS1, DIAPH2-AS1, AMELX, USP29, SSTR4,
SUZ12P1, ADPRH, ADRA1B, RAB7A, MRPS18C, FBP1, TSC2, LOXL3, MYOZ3, CDK8, NPY6RP, ELF5, PCDH11X, CABP1, HRC, UCP1, NTN3, ELOA2, TDRD12, SHMT1, MARF1, BTF3P11, BLNK, PPARGC1A, DRC11,
NR0B2, LAMA3, PLEKHJ1, PDGFA, BTRC, TMA16, UBE2J1, KLHL1, P2RX2, HPSE2, MAP2K5, TSPAN2, SPOCK3, PDZD7, TEX15, HSF1, VAMP1, MASP1, PHF14, MYRIP, FTL, GPATCH8, MTMR1, TRIM10, MMRN2,
H2BC14, ACVRL1, CHTOP, IFNGR2, KIF5A, SAYSD1, SLC35A1, PDP1, PRDM12, ONECUT1, SLC35A2, ZC3H7B, CD40, SLC24A1, GCKR, RAB2A, PBXIP1, POU4F3, APBB2, TMEM144, LOC220077, LPAL2, ADAMTS1, LOC100134713, UBA5,
RPL10, GPR137, TTC22, ZIC4, FLJ42627, GJA9, VPS41, MAGIX, P2RY4, RHEB, FAM135A, LIPA, DSCR4, H2AC14, ZFP36, EFCAB14, TRIM46, PARK7, IGF2R, DNALI1, ZNF471, BTG2, PLA2R1, OR2W1, ADAM3A,
ZMYM5, CPQ, CPLANE2, PPP4R4, GRM5, USP7, GPX2, DCTD, ADO, HEXIM1, RPS2P45, TLL1, SMIM2, SUGP1, GLRA1, SPATA31F2P, KLF3, CTBP2, HCRTR2, IRF2, PAPOLG, SPAG8, MAP2K1, SMG7-AS1, ZMYM6

Down-regulated or lower (300):
CST8, HACD3, ALDOAP2, NPY4R, CAPN15, ZNF44, INSIG1, WDR44, CALU, EPB41L4B, RNF10, TRAPPC14, HMG20B, RPL17, TNS2, TNR, AMELY, SCARA3, LYN, CDC45, ARSA, PADI1, ASXL1, LYRM1, KIF2C,
TIAM1, BRF1, TIMM9, CDK5, PLCG1, CCDC7, GPR50, DLD, NIN, BMI1, DNTTIP2, FKBP6, GRM1, IFT88, LBR, RUNX2, ROBO3, NRF1, LMTK2, CCNB1, ITGAE, MUS81, MFN1, RPS27, SLC41A3,
TRIP6, TNK1, PIDD1, ACKR2, GNAT1, PRM2, TBX6, ARFRP1, EEF1A1, OPA1, CD40LG, RNF126P1, ESF1, TTC13, FBRS, ENTPD2, PLA2G6, FHL3, LTN1, TFAP4, PRPF39, NFE2L2, RMND5B, SSNA1, PLOD1,
SEMA3B, AZIN1, NOS1, CXCL11, INSL6, FGF17, YBX2, PRDM16, ZMYM1, ITGB3, SIGMAR1, GREB1L, TRRAP, RPA1, MAGEC3, TNK2, ZNF3, CZIB, NUP85, KIF25, B9D1, RSF1, NAA80, GRIP2, CYLC1,
BTNL8, SLC39A9, WDR19, COG2, KIR3DX1, BTBD3, PROS1, KRT85, PICK1, PSORS1C2, MCM3, TSPY1, AAK1, CRTC1, AGPAT1, AGFG2, ETV7, SPTAN1, RFXANK, PIK3C3, LZTS1, CHRM5, GTF3C3, CCDC87, NOX5,
ZNF271P, STAG3L4, LMBR1L, RARA, SLC25A17, KEL, ALLC, CYP2U1, RMC1, RPL3, UTP20, VCL, SREBF2, PPP2R3C, SNCB, AIF1, NR0B1, METTL18, RPA2, TNP1, H1-1, ZBTB48, TENM4, RAD54B, SOX12,
TCP10L3, CARTPT, RFX2, HOXD9, MSH6, OR3A3, GFRA2, AKAP5, LHCGR, PRR7, FASLG, CUL2, DNM1, BORCS6, RBM14, CD8B, HMGB3P1, TNFAIP1, OCRL, WDR7, THOC1, SIN3B, GJB3, GFRA3, FLRT1,
ABCB8, RPLP0, GINS1, WNT8B, S100PBP, SPX, BRMS1, CCDC9, NPR2, RPA3, DNAJC11, CD96, IRS4, PRAME, IRF4, KDM4D, MFAP3, ZNF446, ZFP64, MAPK1IP1L, LOC79999, PIN1P1, TIMM44, C5, LRRC41,
DNAJB12, RHO, ZIM2, SNRPD1, SUV39H1, MTHFD1, MAK16, RIC8B, MYD88, FAM50A, SNX6, SPAST, PSG11, LOC730227, TATDN2, FUT7, ARMCX4, TIMM8A, ARL4D, TMEM80, ABCE1, C3orf36, SH3BGR, RNF8, ERICH1,
RGS14, SCUBE3, GOLGA6A, C1orf159, PGRMC1, DLEU1, DNM2, RBMX2, XPA, PBRM1, GNPDA1, RPS4X, PRORP, ADCK2, PRAMEF11, TPRKB, GMNN, ECD, RSAD1, TPCN1, GSTT4, AP5S1, METTL2B, USP21, CHRNA2,
LHX5, CYB561, POLR1E, ATF7IP2, RGS10, TMEM97, ZNF197, TRANK1, PARP2, PLA2G3, SLC33A1, TMEM43, GPATCH4, ZCWPW1, FOXJ3, APEX1, CFAP410, MAGEL2, IL36A, ARHGAP28, ATR, GPR45, COL6A1, MUC8, XPNPEP1,
YAF2, KLK15, HSPA8, ZNF816, UBOX5, CLK4, SCNN1D, TIMELESS, TYW1, BORCS8, CCNB2, UBR7, MMP17, CEP85, CYTH3, ARIH2, FANCC, ARL1, NECAB3, RNF216, RCAN3, ZFYVE16, ADAM22, SFI1, ALG8
